SNX5
Homo sapiens, CM4AI KOLF21J CRISPRi Gene Perturbation Atlas, Harmonizome

Up-regulated genes (223):
PTCRA HMBS ULBP3 PSG3 RBP4 ENOX2 OCM2 C6 EFCAB12 FRAT1 TTC24 C3AR1 ARPC5 GJB4 RAX2 TPH1 CHRM1 DEFB131A BCL2L15 SLC35B3 TBC1D32 DNAJC30 C11orf87 ERAP1 CSNK2A2IP
RAD21L1 CSNK2A3 GPR22 XG TMEM176A EMILIN3 SH2D6 OR9A4 PLOD1 OSR1 SLC25A31 NLRP14 GP1BB MAPK11 NPIPB8 ZAR1L HPS4 CXCR2 C7orf57 FAM240A ADGRG1 KHDC3L ASB5 TMPRSS11A NFILZ
PAX3 APOL6 SMIM22 CXCR6 GARIN4 BIRC6 WNT10B SPATA31E1 KRT15 PCDHGB5 UROC1 PCDHGB4 GJB3 SIPA1L2 PRSS37 MAP1LC3A SPATA31H1 CXCL13 TMEM131L ACLY GBA1 DNAI7 CGA CTDSPL2 SIGLEC5
GALM ALOX5AP THOC3 GRP ADAMTSL2 HBE1 BTK SGCA CELSR1 SPATS1 H3C3 CRTAM VXN ARX KCNJ16 SPATA46 TSHB NOTCH2NLB KCNS1 OLAH TACR2 DHH LRCOL1 CHRDL2 XCL1
LY96 ADAM20 GCNT3 ADRA1B ABCC11 OXCT2 FABP9 OR2L2 IL10RA SAMD15 XPNPEP2 RNF17 EXOC3L4 ABCA4 HMGB4 DDIT4L TAS2R9 CYP2A6 H4C14 LRRC61 ADGB GPRC5A ST6GALNAC3 ITK TNFRSF13B
NPY1R SOST LOC124904411 ATP4A OR2D2 KYAT3 THNSL1 EPO PPP1R3C UGT2B15 COL4A3 RWDD2B C1orf115 FOSB HTR4 SMIM17 PIK3R6 SMIM31 HIGD2B NTN3 EBF2 PRR15L PLEKHM1 MEPE NDRG3
LYZL4 SERTM2 FNDC7 LRRC31 XKR3 LRG1 SERPINB8 CIDEA CATSPERH EDAR FZD8 SPEF1 LCP1 CLEC18B ZNF208 AARSD1 FRK GPD1 BTG4 KIAA1755 C6orf118 KCNE4 CCN6 CDK5R2 PKP1
MILR1 PLCD4 MCOLN3 DAAM2 PDCD4 DHRS7 C1QTNF8 STAC TRIM4 OGDH PSPH ZNF77 ZNF274 ZNF34 SLURP2 PAK4 HLF MFAP3L BORA PABPC4 ENTPD5 SPDL1 ERVV-2 EPHB3 SCNN1G
PGAM4 PCDHGB2 TRPV6 UBE2G2 ORM2 PLAAT1 GNL1 TRMT10C SPATA22 SRPK3 SPINK14 SLC22A16 NBEAL1 LKAAEAR1 F9 NRARP MYH13 PHF24 PRR18 MSMP SCRT2 C1orf105 PPP1R14C
